methamphetamine 10836 mouse GSE30305 sample 2619
Mus musculus, Enrichr library Drug Perturbations from GEO

Study: GSE30305
Set type: genes differentially expressed after treatment with a drug or compound
Resource: http://www.ncbi.nlm.nih.gov/geo/

Up-regulated or higher (244):
1500032P08Rik, 2900060B14Rik, Grp, 9130024F11Rik, 9530059O14Rik, Abcc3, Abcc4, Acer2, Actb, Adgrl4, AI846148, Ak4, Alas2, Ano2, Arhgap15, Arhgap32, Arhgef39, Asprv1, Atp10a, Bcl6, Bhlhe40, Bmf, Bmp3, Bok, Ca4,
Calml4, Camkk1, Ccdc6, Ccl21a, CCL21C, Ccm2l, Ccn2, Ccn4, Ccnd2, Cfap126, Ch25h, Chia1, Chrd, Ciart, Cldn2, Clp1, Cnih3, Coq10b, Cort, Cox8b, Crhbp, Csrnp1, D930007N19Rik, Dbp, Dbpht2,
Dclk1, Dctn1, Ddb1, Dedd2, Depp1, Dkk3, Dnajb7, Dnd1, Doc2a, Dok3, Dusp1, Dusp14, Dusp5, Dusp6, E2f1, Ear14, Ecrg4, Egr1, Egr2, Egr4, Eif2ak2, Emcn, Epop, Erdr1x, Erf,
Fam107a, Fam117a, Fam131a, Fezf2, Fos, Fosb, Fosl2, Foxg1, Frmd7, Fzd2, Gadd45g, Galnt9, Gbp3, Gkn2, Gkn3, Gm5477, Grik5, H2bc27, H4c1, Hba-a1, Hbb-bs, Hbb-bt, Hif3a, Hpgd, Hrh3,
Hspa1a, Htr1b, Ide, Ifi27, Ifi27l2a, Ifit3, Ifitm3, Igfn1, Inka2, Inmt, Irf7, Irf9, Isg15, Junb, Kcna5, Kcnq1ot1, Kl, Klf2, Klf6, Klhl40, Krt9, Lag3, Lgals3bp, Lmo2, LOC100041504,
Lrrc10b, Ly6a, Ly6e, Maf, Meis2, Mest, Mfsd2a, Mhrt, Mmrn2, Mpped1, Mt2, Mtpn, Mxd3, Myl4, Myrip, Necab3, Neurod2, Nlrp2, Arc, Nop9, Nostrin, Nptx1, Npy, Nr1d1, Nr1d2,
Nr4a2, Nrarp, Ntn5, Oasl2, Olfm1, Or1ak2, Or8b46, Otx1, Pcbp3, Pcp4l1, Pcsk9, Pde6b, Pdyn, Per1, Per2, Pgam2, Pgrmc1, Phyhip, Pianp, Plekhg4, Plin4, Ppp1r1b, Pramel27, Prkaa2, Prkcg,
Prl, Prmt8, Prss12, Ptpn5, Ptprb, Ptprd, Rab26, Ramp2, Rapgefl1, Rasal1, Rasl10a, Rasl11b, Rem2, Rgs5, Rian, Cck, Rmnd5b, Rprm, Rragd, Rsad2, Rspo2, Scn4b, Scube3, Septin9, Serinc2,
Serpina9, Serpini1, Sertad4b, Sgk1, Sik1, Slc16a8, Slc17a7, Slc25a25, Slc2a1, Slc30a3, Slc4a1, Smim13, Smpdl3b, Snapc5, Snorc, Xdh, Sowahb, Spata2l, Spink8, Sstr2, Stac2, Stk32c, Strip2, Stx1a, Sv2b,
Tac1, Tbr1, Tcap, Me1, Th, Tm4sf20, Tmem178, Tmem204, Tmem40, Tnfrsf25, Ttc9b, Ttr, Tuba3b, Usp18, Vip, Vwf, Vxn, Wfdc2, Xlr4a

Down-regulated or lower (356):
0610040B10Rik, 2300009A05Rik, 2310010J17Rik, 2810029C07Rik, 4933411G06Rik, 9630021D06RIK, A430034D21Rik, Acin1, Actr8, Adam10, Adcy8, Aebp1, Agpat3, Agt, Aldh6a1, Ano1, Anp32a, Anxa2, Apoc1, Arcn1, Arhgap33, Arhgap36, Armc5, Atp5f1e, Atp5mk,
B4galt4, Bdp1, Bex1, Bmal1, Bmyc, C1ql2, C2, C330006P03Rik, C8b, Ca15, Cacng2, Cacybp, Calb2, Cbr2, Ccdc70, Ccl8, Cct5, Cct7, Cd34, Cd74, Cdc123, Cdc42se2, Cfap20, Chmp4b, Chpf,
Chst8, Clcn4, Cldn5, Clta, Col1a2, Cox7b, Cpeb2, Cryab, Crybg3, Cryzl1, Ctnnd2, Ctsd, Ctss, Cyfip2, Cyp2a12, Dcaf12l2, Dcn, Ddx3x, Dio2, Dkk1, Dzank1, Eapp, Ecel1, Edn1, Efhd1,
Efnb2, Eid1, Eif3c, Eif4g2, Emc7, Emp3, Endou, Erp44, Etv4, Evpl, Fam180a, Fcnb, Fdx2, Fdxacb1, Ffar3, Fhit, Fig4, Fmod, Gal3st4, Gatm, Gbx2, Gclc, Gh, Gjd3, Gkap1,
Glul, Cycs, Gm14325, Gm2897, Gm4832, Gm4997, Gm5069, Gm5797, Gm7609, Gmfb, Gopc, Gorab, Gpd2, Gpm6b, Gpr68, Gramd4, Grid2ip, Grin2c, Grk2, H2-Aa, H2-Ab1, H2-Eb1, H3c13, H3f5, Hcrt,
Hectd1, Hexb, Hmgn2, Hnrnpa2b1, Hnrnpu, Hoxb8, Hsp90aa1, Hspa5, Htr1a, Id2, Idh3a, Idi1, Igf2, Igfbp2, Igsf1, Impa1, Insyn2b, Isca2, Isl1, Itgal, Itih2, Itih3, Jam3, Jmjd1c, Kctd12,
Kera, Kif21b, Klhl13, Klhl2, Kpna3, Krt25, Kti12, Laptm4b, Lbhd2, Dld, Lhfpl2, Lhx8, Lin7c, Lmbr1, Lrrc4c, Lyz2, Mal2, Map2k1, Map3k4, Mccc1, Mdh1, Micu3, Mmp14, Morf4l1b, Mrpl13,
Mrpl18, Mrpl39, mt-Nd4l, mt-Nd6, Mxi1, Nae1, Ndrg4, Ndufa5, Ndufb2, Ndufb4, Ndufb5, Ndufb9, Ndufc2, Neat1, Necab1, Ngfr, Nkiras1, Nlgn1, Nono, Nox3, Npy2r, Nsun3, Ntng1, Ntrk3, Nudt3,
Nupr1, Nxf3, Ogn, Olah, Or10v9, Or4f15, Or6e1, Or8g34, Or9g4, Osbpl11, Oxt, Paics, Paip2, Pcdhb17, Pcna, Pcnp, Pcp2, Pcp4, Pdcd5, Pdia4, Peg13, Pgam1, Phyhipl, Pin4, Pisd-ps1,
Pisd-ps3, Plekha3, Plekho1, Pmch, Pmpcb, Pramel4, Prf1, Prkcd, Prl2c1, Prpsap2, Pspc1, Ptgds, Ptov1, Ptpra, Rab39b, Rad21, Rad54l2, Ramac, Ranbp17, Ranbp3l, Rbm14, Resp18, Rnf115, Rpl18a, Rpl22l1,
Rps12-ps24, Rps25, Rps3a1, Rraga, Rspry1, S100a10, S100a11, S100a5, S100a8, S100a9, S100b, Samd8, Sarnp, Sash1, Sdhd, Sec11c, Selenok, Selenop, Septin7, Serping1, Spp1, Shb, Slc12a5, Slc13a4, Slc17a6,
Slc22a6, Slc24a3, Slc25a22, Slc25a4, Slc30a4, Slc38a5, Slc3a2, Slc5a7, Slc6a11, Slc6a12, Slc6a13, Slc6a3, Slc7a6os, Smarca5, Smu1, Snx1, Snx3, Sox2, Sparc, Sparcl1, Spc24, Spcs2, Spon1, Sprr2a1, Spry2,
Ssxb9, St13, St18, St8sia3, Stab2, Stk32b, Stmn1, Sucla2, Sugt1, Sval1, Swi5, Taf9, Tafa4, Tdg-ps2, Tex2, Thbd, Tjp1, Tm9sf3, Tmed10-ps, Tmeff1, Tmem255a, Top2b, Tpd52, Trim59, Trim68,
Trmt6, Tsc1, Tspan3, Tspyl4, Tsr3, Tstd2, Ttc33, Txnrd1, Tzmp1, Ube2i, Ube2j1, Ube2n, Ube2z, Utp15, Vhl, Vps4b, Washc5, Ywhae, Ywhaz, Zbtb8os, Zcchc12, Zfand1, Zfand6, Zfhx3, Zfp687,
Zfp874a, Zfp941, Zfr, Zfta, Zic1, Zxda
